Organism: Homo sapiens
Source: Enrichr library L1000 Kinase and GPCR Perturbations
Set type: genes differentially expressed after knockdown, knockout, mutation or overexpression of the named gene
Resource: https://clue.io/

Up-regulated or higher (300):
AAK1, ABCB11, ABCC9, ADAM22, ADCYAP1R1, AGGF1, AGPAT4, AGTR2, AKAP4, ALDOC, ALPI, ANKRD26, ANKRD40, AP4S1, APC, ARFGEF2, ARL15, ARL4D, ARMH3, ASIC2, ASIP, ASMT, ATF7, ATP2B3, AVPR1A,
B4GALT7, BBS9, BRAF, BSDC1, BTN2A3P, BTRC, C5AR2, C6orf47, CACNG3, CAMK1G, CAMK2A, CCDC40, CCT8L2, CDC5L, CDKL2, CEP162, CFAP70, CGGBP1, CHRNB3, CHRNE, CHST5, CNOT4, CPLX2, CPT2, CREB3L1,
CRYGD, CTAGE1, CUL9, DCTN1, DDX27, DDX49, DHX16, DNAH3, DNAJC28, DNPEP, DOP1A, DPY19L1P1, DSTNP2, DTX2P1-UPK3BP1-PMS2P11, DUX4L8, EFCAB6, EFNB1, EMX1, ENOX2, EPM2A, EPS15L1, ESR1, ESS2, F11, FAM106A,
FAM90A1, FARS2, FBXL8, G6PC2, GABRG2, GGA1, GON4L, GPATCH2L, GPLD1, GPR63, GRIA4, GRM6, GRTP1, GYPE, HCG4, HIF1AN, HOXA6, HOXD9, HPCAL4, HPS1, HTR1E, HTR2A, HUS1, HYDIN, IDUA,
IFT38, IZUMO4, KATNB1, KCNA2, KCND1, KCNJ5, KCNV1, KCTD17, KDM4A, KDM8, KIAA1614, KIF5A, KRT8, KXD1, LAMA1, LARGE1, LINC00474, LINC00588, LOC100130331, LY6G6E, MAGEL2, MAML3, MAP1A, MAP3K20, MASP2,
MBD1, MCF2, MGC2752, MMP27, MPPED1, MRPL44, MRPS18C, MZF1, NAB2, NACA4P, NCLN, NEK1, NEUROD6, NFIC, NOCT, NOL7, NOP14-AS1, NR1I3, NR2C2, NR5A1, NTN3, NUDCD3, NYX, OR1F2P, OR3A3,
OR7C1, OR7E19P, P2RX3, PAX1, PCDH11X, PCDHB6, PCYT1B, PDCD6, PEX16, PEX5L, PFN1, PHF24, PIAS2, PIK3C3, PKDREJ, PKNOX1, PLA2G2E, PLAAT2, POLG, POLR1C, PPARD, PPEF1, PPFIA3, PPP1R11, PPP4R3B,
PPP4R4, PRDM2, PRKAA2, PRKACG, PRKAR1B, PRO2012, PROZ, PVT1, QTMAN, RAD52, RAPSN, RBBP9, RBM34, RFXANK, RGS3, RGS6, RHPN1-AS1, RING1, RLBP1, RMND5B, RNF185, RNF220, RPA4, RPL23A, RPL35A,
RPL7, RPS12, RPS24, RPS3A, RXRB, SACK1E, SAP30L, SCAND2P, SEMA3D, SH2D3C, SIKE1, SIM1, SIRT5, SLC18A3, SLC25A14, SLC38A7, SLC49A3, SLC4A5, SLC52A1, SLC6A5, SLC6A9, SMIM2, SMIM7, SMUG1, SNRNP35,
SNX13, SOCS1, SOCS7, SPAM1, SPATA1, SPATA2, SPOCK3, SPTLC3, STAM2, STEEP1, STXBP5L, SUGP1, SUPT7L, SYN2, TAF4B, TAT, TBC1D22A, TBX2, TBX6, TDRD3, TEX14, TEX41, TFG, TMEM238L, TNFRSF4,
TNR, TPT1, TRAV8-3, TRBC2, TRIM29, TRIM48, TRMO, TRMT9B, TRPC5, TRPV5, TSHZ2, TTLL5, TUSC2, UBFD1, ULK4, UNC13A, URB1, USP22, VPS33A, VPS9D1, VRK3, WBP4, WDR59, WRNIP1, XYLB,
YIPF3, ZBTB14, ZBTB22, ZCCHC14, ZFHX2, ZFR2, ZFYVE9, ZKSCAN4, ZNF140, ZNF175, ZNF3, ZNF324B, ZNF343, ZNF384, ZNF391, ZNF446, ZNF460, ZNF471, ZNF484, ZNF576, ZNF668, ZNF696, ZNF749, ZNF79, ZNF8

Down-regulated or lower (300):
ABCC8, ABCD2, ADAM10, ADAM19, ADCY10, ADRA1A, ADRB1, ALX3, AMELY, AMHR2, ANAPC1, ANKRD2, ANP32CP, APAF1, APBB1, APPL1, AQP7, ARHGEF11, ASCL2, ASIC3, ASIC4, BARX2, BFSP1, BIRC5, BMP3,
BOK, CACNB1, CACNG1, CALD1, CAPN11, CASKIN2, CASR, CCAR2, CCDC86, CCL24, CD28, CDK1, CDKL5, CEP250, CHAF1A, CHCHD3, CHRNA2, CHRNA4, CINP, CLASP2, CLDN11, CLIP1, CLTA, CMA1, CNGB3,
COL4A1, COL4A3, COX6A2, CROCCP3, CYCS, CYLC1, DKFZP434A062, DNAJB5, DPF2, DRD3, DUS2, DYNC1LI1, E2F1, EDDM3B, EFNA2, FAM66D, FAM86C1P, FANCC, FBXL5, FBXO24, FER1L4, FGF23, FGF6, FOXB1, FOXE3,
GBX2, GFRA3, GIPR, GJA5, GJA9, GLRA1, GMEB1, GNG13, GNPDA1, GOLGA2P5, GOSR1, GPR39, GPX5, GRM8, GSC2, GSN-AS1, GTSE1, GUCA1B, H2AC16, H4C4, H4C6, H4C7, HCN4, HCRTR1, HES2,
HIC1, HNF1A, HNF1B, HNRNPA3P1, HOXA2, HOXB8, HROB, HSD17B3, HSPA8, HTR1D, HTR7P1, HUWE1, ICMT, ID2B, IHH, ILK, INSL3, INSL6, IPO9, IRGC, JPH2, JPT2, KANK1, KAT8, KCNH6,
KCTD2, KDM3B, KDM4D, KIAA1661, KIF1C, KIF4A, KIR2DL1, KIR3DX1, KLK15, KMT2D, KNL1, KRT32, KRT35, KRT8P12, KRTAP1-3, KRTAP9-9, LBX1, LHX5, LINC00312, LLGL1, LMO1, LOC100287483, LOC220077, LOC400084, LOC57399,
LRRN2, LY6G6D, MAGEC3, MAP7D3, MAPKAP1, MBNL1, MBTPS2, MCPH1, MELK, MINDY2, MIP, MKRN7P, MLL4, MLN, MOS, MPIG6B, MPL, MRPL20, MTHFR, MTNR1A, MTRF1L, MUSK, MUTYH, MYCT1, MYH13,
MYH15, MYL7, MYO3A, MYO7B, NCBP1, NECTIN1, NEUROD4, NEUROG3, NFX1, NIN, NKX2-5, NOX3, NPPB, NRDE2, NRP1, NUMB, NUP205, NUP85, ONECUT2, OR10C1, OR10H2, OR2B6, OR2F2, OR3A2, OR5I1,
OR7A10, OR7A17, OTOF, P2RY10, PANK4, PAPOLB, PARVA, PAXIP1, PBRM1, PCDHA3, PCDHB17P, PDE11A, PDE7B, PDGFB, PDX1, PFKFB4, PGP, PHF2, PHF8, PHKG1, PHLDB1, PIGO, PIK3C2A, PITX3, PIWIL2,
PKD2L1, PKMYT1, PLA2G2F, PLAA, PLD2, POTEKP, POU3F4, PRDM5, PRSS1, PRSS23, PSMB6, PSMC2, PTPRJ, PUS1, RAD51, RASSF7, RBMXL2, RBMY2FP, RECQL4, RERE, RGS11, RNF38, ROBO4, ROS1, RPL10,
RPL3L, RPLP0, RPS13, RPS19, RPSA, RRM1, RS1, S100A5, SCN7A, SHANK1, SIGLEC8, SLC12A9, SLC25A42, SLC26A6, SLC9A7, SMG6, SNRNP200, SNTB2, SORBS1, SOX14, SP3P, STAMBPL1, SUV39H1, TAS2R7, TCP10L3,
TEF, TEX13A, TFDP3, TMC7, TMEM97, TPSD1, TRAIP, TRIM3, TRPM8, TSKS, TSSK1B, TTC21B, UCP3, UNC93A, VIPR2, VN1R1, WDR74, YY2, ZBTB7C, ZFP2, ZIC4, ZNF143, ZNF197, ZNF205-AS1, ZNF613

Gene set: MELK knockdown 96h A549
